Organism: Homo sapiens
Source: Harmonizome dataset GEO Signatures of Differentially Expressed Genes for Kinase Perturbations
Set type: kinase perturbation
Association: gene-kinase associations by differential expression of gene following perturbation of kinase
Measurement: gene expression by microarray

Increased expression (300):
CA2, BAIAP2, HES6, VPS18, SLIT2, SLC36A2, VPS28, DNAJC4, LIMS1, STAT5A, RAD21, NPTXR, PLAGL1, MRPS2, LRP12, SMAD9, ZNF622, JPH3, GRPEL2, TLL1, TMEM94, DBNL, NANOS3, NPM2, ZNF358,
DEF8, MPDZ, NECTIN2, DAPK2, TUBGCP3, ISL2, ART1, GSC, UBE2L3, FRZB, RAD9B, LRRC3, TACR2, LAPTM5, KLF1, ADD2, SEMA6A, EPHA5, DPYSL3, RAB33B, AURKC, UBE2L6, UMPS, FEZ1, CACNB3,
PDCD1LG2, VGLL4, SCG3, GATA1, SNCA, IL12A, SEC24C, ADAR, BMP1, HLA-G, POGLUT2, RGS12, RPAP1, MRPL10, TMEM14C, CDKN2C, GPT2, ZNF454, SLC36A1, PPP1R1B, DGKA, ITPKA, ABCD2, RFX4, CDH4,
EI24, C1QTNF5, CEMIP2, SYNGR2, OR56A3, TOX, SYNPR, IQCB1, EPHA6, BARX1, DDX17, PI16, METRN, LRRN1, SNAPC4, CHN1, KCNAB3, ENAH, APOD, CNOT4, SLC26A11, CHD4, SERPINI1, STRN, NDE1,
SOSTDC1, NUMA1, COG1, SLC34A3, ST18, ASCL3, LENG8, NECTIN3, SFTPB, C12orf57, UNC5C, FADS2, GAD1, EEF1A1, ZDHHC7, CHFR, TPX2, NUDT11, MCCC1, SENP7, GPX7, KLF5, EPOR, DNMBP, NLGN1,
PGC, PRKCSH, OR2S2, ABCA3, ZNF326, ASPSCR1, ANTXR1, PCP2, NXPH4, CNOT6L, ABAT, RACGAP1, FBXO4, MAP1LC3B, CPXM2, SLC39A11, FRS3, ATP1A3, ITGA11, CKB, RAB7B, FBXO7, PDK2, PON2, RASSF4,
VRK3, CXXC4, ATP9A, CYP4A11, BRD8, MEA1, SMARCA4, SNAPC3, ZBTB20, CPOX, CHST1, FIZ1, GJA8, SNAP25, BCL7B, MAPRE3, MRPL24, SCARF2, SRGAP3, CCR5, CNIH2, SEC23B, EGFL6, PCNX1, TNFRSF4,
SIX2, EPCIP, SEZ6L2, BIVM, OR5T2, ACAT1, IGFBP2, CHN2, SMARCA2, FXYD5, HPGD, DMD, HES5, SQOR, LAPTM4A, MAP4K2, HABP4, TRPS1, ARMCX1, CSPG5, TCIM, POGZ, DSG1, PDCD7, CITED4,
DLX1, PFN2, SNAP91, CHCHD6, PSTPIP2, LRCH4, IGF1, ADGRF1, SLC25A22, GPSM2, GMPR, SPATA1, TP63, GPR50, CASP6, SV2A, GTF2I, OSBPL3, LENG1, PBX4, BOC, TAF15, CRAT, DNASE2, SNCAIP,
ADAM11, SLC35D1, KEL, GPR132, ATF4, REPIN1, RAB33A, EXOSC10, F2RL2, TAX1BP3, G6PC1, HM13, ZNRF1, TM4SF1, DCX, IL18BP, KCNMB2, RXRG, ANAPC13, PPP2R5B, GPC2, NDUFA10, STAU1, PTX3, GGA1,
CDC25B, HIVEP1, ACTL7A, RPS7, GJB6, OSBPL2, ACOX1, DRP2, ATP4B, ZNF25, GPR85, DPP6, ITPK1, PSMD3, PYCR1, RFX2, ABHD6, FBXL2, BTG2, DUSP15, NDUFA3, GTF3C1, TRIM7, MRPL28, KCTD6,
GMIP, ING4, SSTR2, EHHADH, HBZ, ANPEP, TSLIG2, C5orf52, TUBB3, KCNJ6, FSCN2, HIVEP2, NR2F6, PCDHA4, UBR1, OPHN1, PIWIL2, APBA3, WNT10A, ZNF318, NSG1, KIF5C, CUL2, CPE, AGA

Decreased expression (300):
AUH, MORF4L2, FBL, ARID3B, TRPC4AP, PRKCZ, IL17RE, CNNM3, BRD2, GORASP2, STC2, MRPL33, PSMB7, PIM3, ARMC8, SH3TC1, PRKAG2, CNDP2, RNF126, CD200R1L, DMWD, FGF16, PUS3, PABPC4, BAG3,
RMP64, SRPK1, TOMM40, ABTB1, SP1, C8orf33, POLR2J, SRPRA, COG4, PSMC2, IFRD2, EMB, SNX10, KCMF1, FOXP3, CAPZB, IL23R, CA4, KCNK1, CFDP1, DNAJA3, FBXW8, OVOL1, TEK, YWHAH,
LRPAP1, SRF, POP4, ZBTB5, POLR2C, OFD1, PRKAB1, FASTKD4, CHLSN, NET1, APPBP2, CD109, STRAP, KCNC1, OR51I2, TMC6, AMIGO3, HMOX1, DDX39A, PAX4, FIGNL1, CUL4A, CCL4, ARFRP1, EEF1G,
CDCA7, MRPS11, USP14, FASN, EDN1, NDUFA6, FBXO31, KCTD3, ABCA5, SNX12, UFD1, RCN1, MED19, RPN1, ATP6V0C, GRHPR, RABGGTA, PRPF4, PSMB10, PSMD4, TOM1, H2AZ1, KIF5B, PPIL1, CARD10,
GTF2E1, SPMIP4, TWIST1, ATIC, FOXB1, VAMP3, PARK7, RPS26, GNA11, PSMB1, PRIMA1, UBE2G2, ILK, ANTXR2, MTSS1, SIN3A, ICA1, MSH2, LAG3, USP3, L3MBTL3, NKX2-3, VAMP5, FEN1, HIPK2,
WASF3, SLAMF7, PRSS16, JUNB, TAF6L, BRI3, CACNA2D1, TRIM27, SLC30A6, TSNAX, P3H2, BCAS2, ALG1, PKP4, CDC6, HERC4, COL18A1, ATP5MC1, EGFL8, GLI3, RHOB, BASP1, RIOX1, ZNF226, FBXO22,
LRRFIP1, TUBB, RAB5A, GRB2, TEX9, IER2, APRT, ALG12, F2RL3, SF3B1, RPL3, MRPL18, ZNF565, SYNE1, ADSL, CCR4, VEGFB, LSS, SSR4, MTMR4, ADAM32, LMO2, SRL, DLX5, RPL38,
HSPA14, COL13A1, NFATC3, APC, PCSK2, ABCA2, KCNK12, RNF31, ZNF574, ARIH2, IL6ST, ADA, XRN2, SAV1, SLC39A14, NUP155, SNRPD3, VASP, NUDT15, NTAN1, SOCS4, USF2, LIG1, SERTAD3, CYLD,
RAE1, STARD10, AFG2A, PHB1, NT5C3A, NDUFA8, GRIK5, DDX56, MCM6, ECE1, BLOC1S3, COASY, PDGFA, KICS2, CASP7, TXNIP, RPL18, SLBP, AGER, AHSA1, LSM2, DGUOK, FPGS, DDX20, AMOTL2,
TRUB2, TTC19, YTHDF2, IPO11, ZNF665, PDCD2, NSUN2, WBP11, SESN2, NSMCE3, SDHAF4, PJA1, LMO4, SDF2L1, SPG21, GEMIN5, TLE2, ELAC2, GKAP1, RASGEF1B, HS6ST3, RPS29, DNMT3B, CTDP1, GPRC5C,
NGB, CD63, HPS6, UXS1, TPST1, FBXO46, MIB1, DDX27, MRPS22, UBE2M, COPS8, KCNMB4, EIF2B5, DICER1, M6PR, UBE2J2, TERF2IP, SLC29A2, TK1, ELOC, CASP2, SOD1, TRIM28, SLURP1, PWWP3B,
MAPK3, PTDSS2, PUM3, RRS1, GPR37, MRPS28, COMMD4, IRX4, PLS3, SCAMP3, RXRB, CYFIP1, EFHD2, OR11H6, QDPR, PPP2R2D, COQ6, BCAT1, ODC1, RPS3, MMD, ANAPC1, SLC29A3, CPSF1, RHO

Gene set: HIPK2_knockout_171_GSE39253
Study: GSE39253
Link: http://www.ncbi.nlm.nih.gov/geo/query/acc.cgi?acc=GSE39253
